Potential Determined Level Subsets GSE125099 1
Mus musculus, Enrichr library RNAseq Automatic GEO Signatures Mouse

Study: GSE125099
Set type: genes differentially expressed between conditions of a GEO RNA-seq study

Up-regulated or higher (250):
Xkr8, Tnfrsf18, Tmem37, Gvin1, Dnaja4, Cks2, Espn, Gvin2, Prag1, Gpr137b, Ly6i, Myb, Osbpl5, Gvin3, Rgs3, RP23-145I16.3, Prss12, Nt5e, Pmaip1, Trim12a, Nacc2, Lax1, Runx2, Epsti1, Dnajc15,
Racgap1, Cobll1, Ighd, 4930453N24Rik, Ppm1j, Cd7, Apobec3, Pogk, Rnf138, Slamf7, Rhoq, Gab3, Ms4a4b, Bbs9, Pald1, Gsto1, Icosl, Ncf1, Pde2a, Klhl5, Acsbg1, Ggct, Zfp296, Il2rb, Haao,
Dmrta1, Tnfsf8, Nebl, Trim34a, Susd1, Slc9a7, Sytl2, Sorl1, Treml6, Ppp3cc, Lpcat4, Tmem243, Il18rap, Ttc39b, Serpini1, Nme4, Rab32, Ca11, Tlr1, F2rl2, F2rl1, Malt1, Zcchc18, D16Ertd472e, Hopx,
Ripk3, Cyb5r4, Fgf13, Serp2, Spef2, Endod1, Gem, Dennd4c, Nr4a2, Steap3, Mgat4b, Prr13, Ccnq, Irf8, Tacc2, Bbc3, Lcn4, H2-Q6, Ms4a6d, Bcl2a1b, Pctp, Ptpn4, Anxa2, Xdh, Etfbkmt,
Pear1, Glipr2, Rnf144a, Kif22, Nod1, Mettl27, Bend6, Plac8, Pltp, Unc119, Id3, Gna15, Serpina3g, Cd6, B3gnt5, Samd3, Cenpv, Il18r1, Gramd2b, Cd40lg, Stat4, Ca12, Pole2, Cxcr3, Myo1f,
Psen2, Ifngr1, Klhdc2, Katnb1, Sntb2, Ccr5, Ctsa, Ppic, Gvin-ps4, H2az1, Ptger2, Slc25a53, Me2, Snrpn, Tbx21, Slc75a1, Qrfp, Apol7e, Tnfrsf25, Adk, Zyx, Ostf1, Rnf122, Tm6sf1, Cxcr5,
Chn2, Ptpn22, Rras2, Pdlim7, St3gal6, Pim2, Rom1, Ubash3b, Cd5, Prg4, Ms4a4c, Trim30b, Spin2c, Thtpa, Dap, Cldn10, Ly6c1, Hs3st3b1, Ugcg, Ccl5, Plekhg3, Angptl4, Ly6c2, Lysmd2, Cd28,
Fam234a, Tspan4, Rnf125, Kremen2, Cd38, Ahnak, Slpi, Gpr160, Sla, Smyd2, Ctsw, Cdc25b, Snx9, Cdk5rap3, Cdc42ep3, Chsy1, Jaml, Paqr4, Sidt1, Plcg2, Eml3, Dus2, Ctla2b, AIM1, Sntb1,
Gadd45g, Nkg7, Eomes, Sike1, Reck, Arsb, Golm1, Nmnat2, Arhgap26, Bin2, Samhd1, Gemin7, Unc5cl, Il10ra, Adamtsl4, Ank, Spice1, Pglyrp1, Il7r, Gimap4, Pou6f1, Wdr95, Rgs10, Gsap, Ikzf3,
Cd101, Entpd1, Adora2a, Cracdl, Gpr15, Pdgfb, Plce1, Ifitm10, Hip1r, Cd44, Rab19, Pheta2, Cldnd1, Ccdc180, Il10rb, Aven, Tdrd7, Pcsk4, Tfdp1, Med7, Mapre2, Gbp3, Itih5, 2900026A02Rik, Dapl1

Down-regulated or lower (250):
Mlec, Atp2a3, Kremen1, Pdk1, Dctn1, Vsir, Aqr, Mettl8, Cnn3, Vav3, Ints1, Map7, Frmd4b, Ggta1, Patj, Trat1, Tubb2a, Adgrg3, Stag2, Aldh3b1, Nfe2l1, Lrrc1, Epb41, Trex1, Kdm4b,
Tmie, Virma, Rcan3, Slc1a4, Rab37, Hp1bp3, Gprasp1, Twsg1, Mast3, Amigo2, Lipa, Hnrnpll, Psd4, Nrdc, Gtf3c1, Ramp1, Dnajc6, Kdm5c, Uvrag, Garre1, Tdrd5, Tnfrsf1a, Fbln2, Plaur, Atg9a,
Hid1, Dntt, Trib2, Slc25a23, Cd8a, Esyt1, Orai2, Ifngr2, Abca3, Gpr34, Flnb, Zfp1, Sft2d2, Ankfy1, Rnf216, Tmem167b, Rhoh, Apbb1, Acvrl1, Ppp6r3, Kat14, Cpm, Gprasp2, Rhobtb2, Ncoa3,
Emp3, Rora, Sptan1, Pomgnt2, Eya2, Eeig1, Polr2a, Pcsk1, Mbtps1, Pck2, Zfp467, Igsf23, Mcur1, Snrnp200, Emid1, Scml4, Grm6, Plcg1, Arid1b, Dnaaf11, Gypc, Prkacb, Afap1, Gtf2ird1, Ambra1,
Ntrk3, Actn2, Vangl2, Rflnb, Cripto, Timp2, Grap2, Nedd9, Calcrl, Msh6, Lasp1, Ptov1, Slf2, Clic4, Prkar2b, Rfx1, Ldhb, Hnrnpul1, Map3k3, Itpr3, Cnst, Selenop, Ccdc82, Ccr9, Ireb2,
Zfp180, Ssbp2, Cdk19, Gorasp1, Themis, Mettl9, Ezr, Eps15, Als2cl, Slc12a7, Myo18a, Tspan32, Rrad, Gria3, Abi3, Ppp1r3b, Psip1, Pmepa1, Sit1, Trp53i11, Stk4, Lmo4, Tesc, Cdk2, Slc16a5,
Top2b, Gpd2, Nucb2, Tef, Kcnh2, Gsn, Hsdl1, Osbpl11, Ddc, Cyp2s1, Acaa2, Prmt2ip, Dvl2, Sipa1l1, Gpr68, Trbv19, Rbsn, Bcl11b, Impdh1, Gse1, Wbp1l, Iqgap1, Akap12, Ggt5, Cd200r1,
Numa1, Npc2, Ephb6, Mtmr3, Clcn6, Rarg, Kcna2, Rcbtb2, Frmd6, Cyth1, Smcr8, Nfam1, Kcnh3, Itgae, Ca2, Scmh1, Idh2, Aebp2, Sqor, Pip4k2a, Hoxa7, Abhd8, Stt3b, Tspyl4, Slc6a19,
Sall2, Eif4e3, Tab1, Ralb, Aff1, Pdlim4, Arid2, Fam78a, Txnip, Tgfbr3, Itk, Sptbn1, Cd8b1, Stat5b, Slc4a2, Edem1, Spsb1, Ripor1, Lrig1, Arhgap33, Arhgef11, Anxa5, Hdac7, Kif23, Cd81,
Abhd15, Adamts14, Tnpo2, Angptl2, Pi4ka, Pycr1, Zcchc24, Septin9, Trp53i13, Mtmr4, Art4, Ly6d, Irf6, Tmem154, Rgcc, Osgin1, Ankrd50, Rasl11b, Acap2, Cacnb1, Abca7, Tdrp, St8sia1, Uso1, Clspn
